Gene list: CPC012 HA1E 6H-vu0410183-2-10.0
Species: Homo sapiens
Database: Enrichr library LINCS L1000 Chem Pert
Set type: genes differentially expressed after treatment with a drug or compound
Resource: https://clue.io/

Up-regulated or higher (79):
DLG1, TBKBP1, EPB41L1, GARRE1, CSTA, KIF5C, RBM15B, XK, RFX1, CASC3, SNCA, NRIP3, TCF3, TANK, PLXNA1, APOE, DNTTIP2, ABHD2, WASHC3, ASRGL1, TCP11L1, ADCYAP1, TLCD3A, PLCE1, AK2,
AAK1, BIRC2, GYS1, CDH3, CTF1, CPD, PSMA7, ANAPC13, ERAL1, ADH5, DNMT1, BTBD3, HLF, C5, GRID2, TACC2, HUNK, APEH, TRIM13, FLJ42627, USP15, GRN, AP2S1, CEP76, SSTR3,
COLGALT2, APEX1, ADCY2, SLC27A3, STX1A, GTF2H3, RETREG2, ANP32A, KCNQ2, DCAF11, AASS, EIF4B, UBE2C, CCDC81, PPFIBP1, ZNF821, ABCA4, JPT2, ARHGEF3, PHKA1, RHOV, COPZ2, CCL25, PAX4, NKAPD1,
FAIM, ABI2, HSD17B11, CDC42EP1

Down-regulated or lower (49):
- ABCE1 (ATP binding cassette subfamily E member 1)
- AICDA (activation induced cytidine deaminase)
- AOX1 (aldehyde oxidase 1)
- AP1M2 (adaptor related protein complex 1 subunit mu 2)
- API5 (apoptosis inhibitor 5)
- ARHGAP25 (Rho GTPase activating protein 25)
- ARID3B (AT-rich interaction domain 3B)
- ASPN (asporin)
- ATF7IP (activating transcription factor 7 interacting protein)
- ATG3 (autophagy related 3)
- ATP5MJ (ATP synthase membrane subunit j)
- BABAM2 (BRISC and BRCA1 A complex member 2)
- BLNK (B cell linker)
- BLOC1S1 (biogenesis of lysosomal organelles complex 1 subunit 1)
- CACNA1I (calcium voltage-gated channel subunit alpha1 I)
- CACNB1 (calcium voltage-gated channel auxiliary subunit beta 1)
- CAPNS1 (calpain small subunit 1)
- CAPRIN1 (cell cycle associated protein 1)
- CCDC25 (coiled-coil domain containing 25)
- CEBPB (CCAAT enhancer binding protein beta)
- CENPC (centromere protein C)
- DAXX (death domain associated protein)
- DDX3X (DEAD-box helicase 3 X-linked)
- DHX29 (DExH-box helicase 29)
- DLEC1 (DLEC1 cilia and flagella associated protein)
- DPH2 (diphthamide biosynthesis 2)
- EID1 (EP300 interacting inhibitor of differentiation 1)
- EML3 (EMAP like 3)
- ERBIN (erbb2 interacting protein)
- FN1 (fibronectin 1)
- GAP43 (growth associated protein 43)
- GET1 (guided entry of tail-anchored proteins factor 1)
- GTF2E2 (general transcription factor IIE subunit 2)
- H2BC8 (H2B clustered histone 8)
- HESX1 (HESX homeobox 1)
- HLA-DMA (major histocompatibility complex, class II, DM alpha)
- HPCAL4 (hippocalcin like 4)
- HSPA13 (heat shock protein family A (Hsp70) member 13)
- HTT (huntingtin)
- MAPKAPK2 (MAPK activated protein kinase 2)
- MFSD1 (major facilitator superfamily domain containing 1)
- MPP3 (MAGUK p55 scaffold protein 3)
- NPR2 (natriuretic peptide receptor 2)
- OXCT1 (3-oxoacid CoA-transferase 1)
- PTPRF (protein tyrosine phosphatase receptor type F)
- RAB11FIP2 (RAB11 family interacting protein 2)
- RASGRF1 (Ras protein specific guanine nucleotide releasing factor 1)
- RECK (reversion inducing cysteine rich protein with kazal motifs)
- TMEM230 (transmembrane protein 230)
